LJP009 A375 24H-SB-239063-10
Homo sapiens, Enrichr library LINCS L1000 Chem Pert

Set type: genes differentially expressed after treatment with a drug or compound
Resource: https://clue.io/

Up-regulated or higher (57):
DEGS1, RCAN1, CCL8, ATF3, AK4, RGS2, TPD52, NLRP2, IGF2BP3, DUSP5, CREB1, GUCY1B1, CD300A, CHI3L1, SLC5A6, NPY, MXRA5, CD24, PEG3, ABCG2, FGFR2, EMP1, SOCS2, OAT, GREM1,
SRGN, FHL1, CAST, YME1L1, INSM1, GLIPR1, TMEM158, NRIP1, TRD, TMC5, NEFH, PROM1, GATA3, HOMER2, CDH3, SUB1, GPR37, DKK1, EREG, PRKCI, DNTT, CXADR, CCND2, ATP2B1, DYRK3,
PLAC8, DIO2, C1orf54, SPARCL1, PDE8B, TMSB15A, CDC42

Down-regulated or lower (33):
C3 CADM1 CCND1 CD55 COL9A3 CXCL2 DHCR24 DPYSL3 EHD3 ELAVL1 FN1 GRHPR IGF1R INSIG1 LOXL1 MAP4K4 MRPS2 MSLN NACC2 NEFL PIK3R1 PMP22 SERPINE2 SFTPB SLC46A3
SMCO4 SNX7 ST6GALNAC2 TFF1 TFF3 TIMP3 VCAN XYLT1
